# LJP005 BT20 3H-buparlisib-10

Organism: Homo sapiens
Source: Enrichr library LINCS L1000 Chem Pert
Set type: genes differentially expressed after treatment with a drug or compound
Resource: https://clue.io/

Up-regulated or higher (44):
BCL6, CFLAR, KLHDC2, ATF3, VAV3, TFPI, GCLC, APOLD1, EPS8, CBLB, GPNMB, AREG, GABARAPL1, ACADVL, CEBPD, VTCN1, CDH11, ESR1, CAPN1, MATN2, PLCB1, CDKN1B, ERBB3, ABAT, ARID5B,
PDGFRA, SPRY1, ASPM, DSP, MAPKAPK5, EPCAM, CHIC2, ID4, SPARC, SPARCL1, DHRS2, HECA, SELENOP, IFI27, SAT1, ITM2A, RAB11FIP1, HPGD, H1-2

Down-regulated or lower (29):
- BASP1 (brain abundant membrane attached signal protein 1)
- CAMP (cathelicidin antimicrobial peptide)
- CD24 (CD24 molecule)
- CDC25A (cell division cycle 25A)
- CEACAM1 (CEA cell adhesion molecule 1)
- CEACAM5 (CEA cell adhesion molecule 5)
- CH25H (cholesterol 25-hydroxylase)
- CHGB (chromogranin B)
- DDIT4 (DNA damage inducible transcript 4)
- DEFA4 (defensin alpha 4)
- EIF5 (eukaryotic translation initiation factor 5)
- FOSL1 (FOS like 1, AP-1 transcription factor subunit)
- GRPEL1 (GrpE like 1, mitochondrial)
- HES1 (hes family bHLH transcription factor 1)
- JMJD6 (jumonji domain containing 6, arginine demethylase and lysine hydroxylase)
- LOX (lysyl oxidase)
- LTF (lactotransferrin)
- MAT2A (methionine adenosyltransferase 2A)
- NELL2 (neural EGFL like 2)
- P2RX5 (purinergic receptor P2X 5)
- RARRES2 (retinoic acid receptor responder 2)
- S100A6 (S100 calcium binding protein A6)
- SCD (stearoyl-CoA desaturase)
- SLPI (secretory leukocyte peptidase inhibitor)
- SNAP25 (synaptosome associated protein 25)
- STAC (SH3 and cysteine rich domain)
- TLCD3A (TLC domain containing 3A)
- TUBA4A (tubulin alpha 4a)
- TUBB6 (tubulin beta 6 class V)
